Gene list: Setd8 Strategy Reactivation High-Risk GSE81626 2
Species: Homo sapiens
Database: Enrichr library RNAseq Automatic GEO Signatures Human
Study: GSE81626
Set type: genes differentially expressed between conditions of a GEO RNA-seq study

Up-regulated or higher (250):
DNAJC15, TCEAL4, BEX4, BTG2, SOD2, SRP9P1, ANKRD12, CYSLTR1, RAMACL, ZMAT3, RP11-889L3.1, EIF3LP2, CKS1BP3, RPAP2, KIAA1328, RIMBP3C, RPS17, MT-CO1, RP11-468E2.1, MT-ND1, YBX1P1, RP4-613B23.5, CTD-2135J3.4, RNPC3, CTC-487M23.8,
RP11-492I2.1, MT-CYB, SHISA9, ADAM32, BP-21264C1.1, RP11-641D5.1, NRXN3, XXBAC-B562F10.12, SNRPEP4, SIK1, IGFBP3, CSPG4P12, ZNF782, NSRP1, MT-ATP6, POLR2J3, AL109923.1, RP11-274B21.2, AC097523.1, ASTN2, KLRD1, RP11-497H16.5, FSIP2, TUBB2BP1, TAS2R18P,
SLC14A2, ODF2L, GUSBP3, RP11-298I3.5, ADCY2, BX004987.1, AL022397.1, AC012513.4, RP11-328C8.2, TAS2R30, OPRM1, SUMO2P14, AP000295.9, RPL26P19, SPDYE16, MT-ATP8, RPL23AP2, RP11-466H18.1, LUZP6, RP11-47I22.4, GNRHR2, AC004813.1, RPS25, RP11-512F24.1, RIMKLBP2,
GDF15, RPS2P55, EDNRA, TTN, LPAR6, FSBP, DAB2, MT-ND2, ANKRD36C, AC017081.1, GOLGA8A, MAB21L3, AC023283.1, REL, KCNT1, RP5-1021I20.4, ANKRD36, RPS26P31, AC011933.2, RP11-474G23.1, RPL28, SPDYE1, GNRHR2P1, ATP10B, RPL23AP42,
RP11-455G16.1, XXBAC-B562F10.11, MTND1P23, RP11-216M21.1, SKINT1L, PFN1P2, DNM1P47, PAPPA, HNRNPA3P9, MCMDC2, MIPOL1, CADM3, RP11-768G7.1, KCNE4, RP11-959F10.5, AKR1B15, ANKRD36B, MTHFD2P1, TUBA1C, MTCO1P12, MT-CO3, RP11-574K11.31, RP11-796G6.1, MT-ND3, RP11-452D2.2,
THAP12P7, HNRNPA1P54, SPTLC1P1, RBFOX1, CD163, ZC3H11D, CTD-2319I12.10, LHX4, RP3-423B22.5, MT-ND4, TRPV4, COL28A1, SCGB3A2, SVOPL, MT-ND4L, MT-ND6, FCRL5, ENO1P2, NEGR1, AC073333.1, RP11-592N21.1, AL136097.1, DUSP10, TNR, REXO1L1P,
WFDC11, DASS-161H22.6, XAF1, SULT1B1, RP1-159M24.1, RP11-124L9.2, AC243687.1, NEDD8-MDP1, APOL4, AC004057.1, RP11-526A4.1, NPAP1, UBE2V1, RPL17-C18orf32, AL023806.1, SHC4, DYNLRB1, TPTEP1, RALGAPA1P1, EPHA6, UQCRB, EDA2R, ACSM2A, FRK, RP11-678L1.1,
ZNF670-ZNF695, AP000275.65, HERC3, CFAP54, ADAMTSL3, CRTC2, HNRNPA3P11, TBC1D8B, MTCO3P39, RBM25, RP11-627K11.3, WDPCP, MTATP6P1, ABCC9, SPDYE15, NTRK3, SEC31B, INMT-MINDY4, PGM5P2, CTD-2369P2.12, TMEM45A, HTN3, MT-CO2, RPS20P21, CDKL5,
MTND3P22, MTCO3P12, AC017081.3, PLN, EIF4EP2, BCL2, PNISR, NOPCHAP1, PPEF2, LUC7L3, RP11-244H3.4, BMS1P1, FAM241A, HLA-DQA1, KCNMB2, ANKRD20A19P, PKD1P5, EIF3CL, AC073109.2, AC008592.3, RPS26P8, CLU, FGF13, GOLGA8B, CDKN1A,
HHLA1, BMS1P22, FAM228B, HNRNPLP1, COMMD3-BMI1, YES1P1, SP100, NSRP1P1, RPL17P43, RP11-102M11.1, RIMKLBP1, RP11-159D12.5, RP11-536C10.3, NEDD4, PCDHA13, MTND2P28, TMSB4XP6, CCDC122, CIDEB, TFPI, CTC-451P13.1, RPL26, ATP6V1G2-DDX39B, MT-ND5, MORC4

Down-regulated or lower (250):
SAPCD2, PPP2R1A, CDC20, RPS19, SAMD13, H2AC19, RP11-2C24.9, DUT, TYMS, ARHGEF1, C19orf48P, RPAP1, TOMM7, PDXK, TK1, WDR83OS, SSNA1, RPS21, SNX17, RNF145, TSLIG3B, DYNC2I2, SNRPB, PITPNB, PSMD2,
CYREN, BYSL, TELO2, AC010970.2, DHFRP1, RPL23A, PLEKHJ1, ITGB1BP1, ASPHD1, HMGCR, RPS14, TAF15, PDE3A, SNRPE, ARMC6, SACK1A, IER2, RECQL4, PTPA, CAD, DHCR24, COMMD4, AL513122.1, RBX1, NPM3,
MAP2K3, H2AZ1, SNRNP25, NCLN, RAD21, PARK7, DLK1, EDC3, AKR1B1, HNRNPH3, NDUFB2, INSM2, RIMS4, TPI1, CCDC167, SRP68, RPS5, EIF1, ACOT1, HSPE1-MOB4, ZCCHC14, TMSB4X, SPAG5, CCNB1, MRPL12,
ZNF507, AP2S1, ACOT7, UNC119B, ECI1, FMC1, H3C15, IGF1R, SCG3, AC243734.1, EIF6, APRT, C11orf96, EFS, MCM2, MDH1, ATIC, RP11-62J1.3, ANP32B, RAPH1, SLC19A1, EEF1A1P5, RPS19BP1, SNRPA1, ATP1A1,
TRIM28, TIMELESS, ENDOG, LMF2, HNRNPD, SON, UHRF1, H4C14, POC1A, THAP11, CTDSP2, CDC25B, RPLP2, METTL13, E2F2, E2F1, RPA3, AC009133.22, HES6, NMU, FUS, SLC2A3P1, FASN, PCDHGC4, DTYMK,
RP5-850E9.3, TLN1, PDRG1, H3C14, RP11-574F21.3, WDR74, CD320, CDCA2, PIMREG, CTD-2550O8.5, MZT2B, PTP4A1, AC007192.4, IL17RD, JTB, UNC45A, RAMP1, DIAPH1, RAVER1, MZT1, RPS16, POLR2A, HSPA5, GSTO1, RPL6P27,
GEMIN4, ADNP, RTL1, H3C13, NCAPH2, NDUFB6, TMSB15A, HMCES, UQCRC1, ADISSP, SDF2L1, NCAPD2, SENP3-EIF4A1, RP11-408P14.1, MYD88, JRK, GNB2, AAR2, MBTPS2, HACL2, BTF3L4P2, PLLP, PSMA7, IGF2, H4C2,
INTS5, CHCHD2, USP14, SLC25A15, MLST8, ARPC4, TMED9, NELL2, PYURF, ATP2A2, ATP5F1E, APEX1, RPLP1, PSMA2, EMILIN1, TACC3, LAMTOR4, UBE2K, PSKH1, IVD, CDCA5, SIVA1, EEF1A1P9, PEDS1-UBE2V1, RPS3AP26,
PABIR2, DDX39A, ANAPC11, CHID1, ENO1P4, PSMB5, SMO, RP11-673C5.1, UQCRQ, AC006486.9, RPA1, TCAF1P1, AURKAIP1, CTDNEP1, EIF3C, MBD3, PCBP2, NELFB, RANGAP1, TRAPPC4, POMK, MCM6, STOML2, PPP2R2A, INO80B-WBP1,
OTOA, COMMD5, NUDT16L1, SBF1, SELENOH, TUBB2A, HSP90AA1, TMEM179, HMGN2, TOP3A, MECOM, KIF4A, LAGE3, SKI, CKB, TRRAP, STMN1, CH17-39B16.1, HAUS4, ERAL1, NEUROG2, HNRNPM, NDUFS3, PCLAF, POLR3K
